Organism: Homo sapiens
Source: Enrichr library Sciplex Drug Perturbation Signatures 2025
Set type: genes differentially expressed after treatment with a drug or compound
Resource: https://jaspar.elixir.no/

Up-regulated or higher (500):
AAK1, ABCA7, ABL2, ABLIM2, ABTB2, ABTB3, ACSBG1, ACSL3, ACTG1, ACTN4, ACTR6, ADAM10, ADGRG6, ADIPOR2, AFF1, AFF4, AFTPH, AGFG1, AGTPBP1, AHCYL1, AKAP13, AKAP6, AKR1B1, AKR1C2, ALPK2,
AMN1, ANXA1, AOPEP, AP1S3, AP2S1, APBB2, APLP2, APMAP, APRT, APTX, AREG, ARHGAP26, ARHGAP35, ARHGAP9, ARID5B, ASCC1, ATAD1, ATF6, ATF7IP, ATP1B1, ATP2B1, ATP6AP1, ATP6AP2, ATP6V0A1, ATP6V1A,
ATXN1, ATXN2, AUTS2, B4GALT5, BABAM2, BCAM, BCL2L1, BMERB1, BORCS5, BSG, CADM1, CADM2, CALM2, CALR, CAMKMT, CAP1, CAVIN1, CCDC148, CCDC57, CCDC88A, CCN2, CCNYL1, CD46, CD59, CD81,
CD9, CDC42BPA, CDC42SE2, CDH2, CDK6, CEMIP2, CENPB, CHD4, CHGB, CHST11, CLCN3, CLIP2, CLIP4, CLTC, CLU, CMIP, CNKSR3, COL26A1, COL5A1, COPA, CORO1B, COTL1, COX15, COX5B, COX6A1,
CPEB4, CPM, CRIM1, CSRP1, CST3, CTIF, CTNNA2, CTSA, CTSB, CTSD, CYB5B, CYFIP2, CYP24A1, DAAM1, DAD1, DCBLD2, DHRS2, DKK1, DLGAP4, DNM3, DOCK4, DOCK5, DPYSL2, DZANK1, EEF2,
EGFR, EGLN3, EML6, EMSY, ENAH, ENOX1, ENPP1, ERC2, EXOC6B, EXT1, EXTL3, FAM13A, FAM234A, FASN, FAT1, FBN2, FBXL2, FBXL20, FBXO46, FGA, FGD4, FGD6, FGG, FHIT, FKBP1A,
FLNA, FLRT3, FMN2, FMNL2, FNDC3B, FOXK2, FOXO1, FRK, FRYL, FTL, FUT8, GALNT18, GALNT2, GCC2, GDA, GDE1, GFM2, GLG1, GLS2, GM2A, GMCL1, GNS, GOLGA4, GPAA1, GPC6,
GPRC5A, GRB2, GRN, GSTK1, GSTP1, GULP1, H2AZ2, H2BC5, HABP4, HADHA, HEATR5A, HECTD4, HERC1, HERC4, HIBADH, HIF1A, HIVEP3, HKDC1, HLA-E, HM13, HPGD, HSDL2, HSP90B1, HSPA5, IGF1R,
IGF2BP2, IGF2R, IL18, IL6ST, ITGAV, ITGB1, ITM2B, ITM2C, JAZF1, KDM5B, KDM6A, KIDINS220, KIF1B, KIF5C, KIFC3, KMT2C, KRT19, KRT20, KRT8, KTN1, LACTB, LDAH, LDLR, LGR4, LIMA1,
LIMCH1, LPIN1, LRBA, LTA4H, LTBP4, LUC7L3, LYST, MACROD2, MAML2, MAP2K1, MAP3K1, MAPT, MARK3, MAVS, MAX, MBNL1, MCL1, MED12L, MED13L, MED29, MEGF8, MEIS2, METAP2, METTL15, MFGE8,
MFSD11, MICU1, MINDY2, MINPP1, MKNK1, MLEC, MLLT3, MMAB, MMP24OS, MTPN, MUSK, MYH10, MYH9, MYO1B, MYO1E, NBEA, NCEH1, NCOA7, NEBL, NEDD4L, NHS, NPC1, NPTN, NR5A2, NR6A1,
NSMCE2, NUCB1, OAZ1, OGDH, OPN3, OS9, OSBPL8, OTUD7A, P4HB, PAPSS2, PAWR, PBX1, PCLO, PCNX2, PCYOX1, PDK4, PEG10, PGPEP1, PGRMC2, PHF14, PHLDB2, PICALM, PIGM, PIKFYVE, PIP5K1A,
PKM, PLD3, PLEKHB2, PLEKHH2, PLOD2, POLR2L, PPARG, PPFIBP1, PPM1E, PPM1G, PPM1H, PPP1CB, PPP1R12B, PRAG1, PRDX1, PRKAA2, PRKCSH, PRKD2, PRKN, PRSS23, PSD3, PTBP3, PTEN, PTGS2, PTPN14,
PUM1, RAB11FIP1, RAB31, RAB3B, RAB7A, RABGAP1L, RACK1, RALGAPA2, RAPGEF2, RB1CC1, RBM20, RDX, RERE, RFX3, RNF216, RNF24, RNF43, RNFT2, ROBO1, ROCK2, RORA, RPL18, RPL19, RPL28, RPL31,
RPL37A, RPL38, RPL3L, RPL5, RPL7, RPL7A, RPLP0, RPLP1, RPLP2, RPS16, RPS17, RPS2, RPS21, RPS3, RPS5, RPS6KA5, RPS6KC1, RTN2, RTN3, S100A6, SAMD12, SAMD4A, SAMHD1, SARAF, SBF2,
SBNO1, SCAP, SCD, SCGB1D1, SECISBP2L, SEL1L, SELENOI, SEMA3C, SERPINB1, SERPINB9, SERPINE1, SETD3, SEZ6L2, SFMBT2, SFTPA2, SH3PXD2B, SKAP2, SLC1A5, SLC27A2, SLC2A3, SLC35D4, SLC38A1, SLC38A2, SLC39A14, SLC7A2,
SLMAP, SMAD2, SMG1, SMIM14, SMIM29, SMURF2, SMYD3, SNAPC1, SNX29, SOAT1, SOX4, SPATA17, SPPL3, SPRED2, SPTAN1, SPTBN1, SPTLC2, SQSTM1, SREBF1, SRGAP1, SSBP2, SSR2, STAT3, STAU1, STC1,
STOM, STRBP, STYXL1, SYAP1, SYT1, SYTL2, TAC4, TACC2, TAF7, TANC2, TAOK3, TAX1BP1, TBC1D5, TCF7L2, TEAD1, TEX14, TFPI2, TGFB2, TGFBR2, TGM2, TGOLN2, TIMP2, TJP1, TMBIM6, TMEM106B,
TMEM135, TMEM41B, TMTC2, TMTC3, TNFRSF10B, TNFSF9, TOR1AIP2, TPI1, TPR, TRAM2, TRIM2, TRIM66, TTC1, TTC3, TTC7A, TUBD1, TXN2, TXNIP, TXNRD1, UACA, UBB, UBE2E2, UBE2H, UBL4A, UBR4,
UGGT1, UGP2, UNC13A, URB1, USP25, USP49, USP53, USP9X, VDAC2, VEZT, VMP1, VSIR, WASHC4, WIPI2, WNT7B, WWC1, WWC3, YWHAB, ZFP36L1, ZKSCAN1, ZMYND8, ZNF217, ZNF367, ZNFX1, ZSWIM6

Down-regulated or lower (500):
CELF1, ZNF532, DDX46, DIAPH3, ZBTB20, MYADM, STAU2, CENPP, CNTNAP3, RBM3, SEPTIN7, LGALS12, HACD2, ENO1, SLC7A11, GCNT2, MAPK6, COMT, MAP4K3, ARHGEF28, VCAN, RNF145, IGFBP4, NSD1, EPHX1,
LIMS1, TRIM33, BRI3BP, CTCF, MCU, AKR1C3, CCAR1, GBE1, LRIF1, ABCC3, RSRC1, SHANK2, MUC5AC, KAT6B, NRG1, HECW1, PHLPP1, PPP1R9A, METTL16, SEPTIN9, SENP6, ZNF652, SDC1, AP2B1, B4GALT1,
VAV3, GCLM, ST6GAL2, ARPC2, MAP7, ERC1, UBA2, TUBGCP5, FBXL17, CHD8, STIL, ALG8, ARHGEF11, PRRC2B, RHPN2, SLC39A11, ANXA2, PLEKHA6, CANX, TACC1, STK24, TALDO1, CENPF, MLLT10, FTH1,
POLK, PDE3A, TAF15, SLC12A2, URI1, SMARCC1, CKAP4, CDK13, MUC5B, LARGE1, PSMD11, ARID1B, LRMDA, ATG7, IGF2BP1, ZCCHC7, HDAC4, AGAP1, NIPBL, CA12, TCF12, CSGALNACT1, SRRM1, NOSTRIN, MAN2A1,
PRKDC, RAB11FIP3, CUX1, PDE8A, NCAPG2, NETO2, GCNT3, BIRC6, IQGAP2, ARHGAP11B, MYO19, PCDH9, ALDH3A2, STAG2, LARS1, SMOC1, BMPR1B, TM4SF1, NEIL3, PARPBP, CEACAM6, GOLPH3L, MELK, ATAD5, CPLX2,
SH3D19, FILIP1, MLPH, NAMPT, JUP, XPO1, TBL1X, EPB41L1, EIF4G1, ZNF280D, COL4A5, PTPRA, DTL, CEP112, IARS1, SPPL2A, SMG6, LRRK1, DOCK10, WWTR1, PDXK, SRRM2, FRMD3, PER2, NRP1,
TIMELESS, HUWE1, BAZ2B, CSE1L, FANCL, R3HDM1, HDLBP, HMGB1, HNF1A, NF1, SVIL, MPRIP, IRS2, KIF11, TP53, HIPK2, SLC35B4, FBXO11, MYO10, WAC, SMOX, QSER1, RALY, CUEDC1, NBAS,
DENND1A, CEP128, TM4SF4, TOP2A, TBC1D14, PLCB4, AK1, PTPRM, KANSL1, HSP90AA1, AVL9, PRELID2, PDE7B, NRCAM, FN1, SMC5, ST8SIA4, MKI67, UBTF, TMOD3, TBC1D9B, NCOA1, RPRD2, NCOA6, TMEM117,
ATAD2, ARID2, PDE10A, AKR1B10, KNL1, PDE7A, FADS2, SPATS2, DRC8, IPO9, DCAF1, CLIP1, HNRNPUL1, PLCH1, RSF1, ALDH3A1, SLC3A2, CHD9, SSH2, CACNA1D, FOXK1, OSBPL10, FAM120A, GNAQ, BRWD1,
HELLS, GPR135, PROCR, PUM2, SLC25A2, TLK1, PAPPA, MLXIP, FLNB, YWHAE, EGLN1, GEN1, TUBA1B, THSD4, GMPS, BRIP1, NOP58, FBXO17, GTF3C2, XIAP, KDM3B, HNRNPU, MPG, CNOT4, FAM107B,
ADNP, ZFR, WNK1, RFX7, ASPM, HSP90AB1, CD44, EHBP1, HP1BP3, KIAA1549, PRC1, MSI2, PPIB, DPP8, CREBBP, ATP2A2, PTPRK, OLA1, KIF4A, ABL1, SH3KBP1, PRKCA, SAMD8, MGST1, MCM4,
XRCC2, TTC28, ELF3, VOPP1, GPHN, METTL8, RAD18, NCOA2, TBC1D8, ADAMTS10, JMJD1C, HDGF, GMDS, LSM14A, LPGAT1, RBM47, RPAP2, TSPAN14, UTP20, ASAP1, NSD2, KLF5, DNM1, AKR1C1, ECE1,
NUCKS1, SETBP1, KRT18, PPRC1, RBM39, OPA3, RIN2, PRPF8, RARRES1, TRPM7, KRT81, CSDE1, KPNB1, TMPRSS4, RBL1, COP1, CNTN1, MAP4K4, RRM1, TUBB4B, DIAPH2, NMT1, IGSF11, ITGB5, TFCP2,
NEDD4, BCAS3, WDHD1, BRCA1, CHD3, CKAP5, MEGF9, ZNF148, NAP1L1, PHGDH, DEK, FANCI, CDR2, EXOC4, CLN6, HSPD1, GPCPD1, PUS7, HDAC8, ANKRD28, ABCC1, BAIAP2L1, UBE2E1, HJURP, ZNF292,
SMIM44, MAP2K4, POLA1, RAI14, DOCK1, SRC, HERC2, MED13, DHRS3, THSD7A, WDR62, USP34, CDC27, GPX2, RNF19A, HNRNPA2B1, HIPK3, AGR2, TFPI, KIF13A, FCHSD2, HGD, SPECC1, LRP8, TNS3,
SCMH1, USP37, DENND5B, SFXN5, ALDH3B1, NUP107, UCK2, DIP2B, SIPA1L3, TRIP12, TUBB, CCND1, ACBD6, GNE, GPD2, CD151, ASH1L, CENPE, ANLN, ENOSF1, RBFOX3, ANTXR1, ABCC2, SLC7A5, DSTN,
KIF18B, PDE4D, C5, CHPT1, KPNA2, BAZ1B, PPP4R3B, KIF14, SOS1, TPM4, MSRB3, CACNA2D1, KCMF1, SH2D4A, PTPRG, YAP1, TMPO, UBE2R2, CNTLN, TRA2A, DHDDS, BUB1, TM4SF20, CD99L2, TPX2,
ZFX, CP, SERPINA2, RPTOR, DGKD, AGO2, PATJ, GAPDH, PON2, TMSB10, DCDC2, ALDH1A1, NFIB, DDX17, ANP32B, NR1D2, GRAMD1B, KANK1, CERS6, MPP3, ASPH, SYNE2, HIP1, RAB10, GTF2I,
MYOF, CCDC138, PDLIM5, RBMX, GCLC, SKIL, SMC4, CEP192, RBPMS, FANCD2, ATE1, PHACTR4, VCP, LPP, OPHN1, SUCLG2, KRT7, NTRK3, HNRNPF, MYO18A, SLC22A3, UNK, MIS18BP1, GNB1, NUP205,
PMEPA1, PTPN12, KMT5B, PRR11, ZNF618, MAP3K20, WWOX, COMMD10, PHIP, CYP20A1, MTUS1, VIM, CNTNAP3B, PCDHB16, CYRIB, FANCA, PTPRJ, ZRANB3, KYNU, HSPA8, TP63, ELMO1, TCERG1, EIF4B, USP36

Gene list: A549 PRACINOSTAT 1ΜM 24H
